Gene set: ARHGEF3
Organism: Homo sapiens
Source: Harmonizome dataset LINCS L1000 CMAP CRISPR Knockout Consensus Signatures
Set type: gene perturbation
Association: gene-gene associations by differential expression of gene A following perturbation of gene B
Measurement: gene expression by L1000 assay
Rho guanine nucleotide exchange factor (GEF) 3. Rho-like GTPases are involved in a variety of cellular processes, and they are activated by binding GTP and inactivated by conversion of GTP to GDP by their intrinsic GTPase activity. Guanine nucleotide exchange factors (GEFs) accelerate the GTPase activity of Rho GTPases by catalyzing their release of bound GDP. This gene encodes a guanine nucleotide exchange factor, which specifically activates two members of the Rho GTPase family: RHOA and RHOB, both of which have a role in bone cell biology. It has been identified that genetic variation in this gene plays a role in the determination of bone mineral density (BMD), indicating the implication of this gene in postmenopausal osteoporosis. Alternatively spliced transcript variants encoding different isoforms have been found for this gene. [provided by RefSeq, Jul 2008] (NCBI Entrez Gene Database, 50650)
Link: https://ncbi.nlm.nih.gov/gene/50650

Increased expression (250):
CITED2, GET1, NCOA3, SLPI, NBPF10, CA2, CSRP3, S100A9, EIF4G1, PHACTR2, AKR1C3, DHRS2, SNAP25, TRAM1, RDX, HACD3, RRS1, NHERF1, IL6ST, AKR1C2, GSTM3, ASPH, S100A8, SRSF1, EIF5,
LAPTM4B, AKR1C1, CD14, FZD6, ANXA3, CLU, CADM1, SLC38A1, SRSF10, TYMS, C7, SPP1, CXCL8, NNT, EXOC5, ARID4A, KYNU, PLK2, ELANE, NMD3, SDC2, TGFBR2, SLC39A6, CRIP1, G0S2,
ATAD2, TPD52L1, KIF14, KRT23, DEFB1, S100A2, NCK1, PNN, MARCHF7, CALD1, SRP72, HDGFL3, ID2, NREP, TFRC, WSB1, NR4A2, MIR22HG, SPTSSA, PTGER4, NEAT1, SLC27A2, CCND1, SLC25A46, BEX1,
YIPF5, CDC42, PAICS, KRT17, CTSV, HP, C4BPB, HSPD1, RAB5IF, CREBZF, GDE1, GCLM, GPR37, OSMR, HOXC6, UPK1B, ETNPPL, KRT7, SET, CDS1, CAV2, FLNA, ATP6V1C1, ZNF281, KIF5B,
MUC16, FOXC1, TNFAIP2, SCARB2, ABCB6, CCL14, APOA1, SERPINB2, UBR5, TPM4, KDM2A, PEG3, RAB1A, PRR4, CLDN1, RIDA, PEX3, ZBTB35, NAA15, LRRC8D, DMD, F2RL1, ASGR2, CARMIL1, SRSF7,
CLIP1, CLDND1, CTSC, AGT, MRFAP1L1, GLUL, PTP4A1, HSPE1, HIGD1A, BAG2, PPL, MAPK6, PAX6, FEZ1, ACKR3, GLUD2, ELL2, RCHY1, MYO1B, MCL1, RNF14, SLC31A2, DUSP1, FKBP5, CPB1,
SFRP1, KIF1B, COMMD10, ZMYND11, DLG1, S100A12, BRD4, ADAM10, PRKCB, ANXA5, CGRRF1, RNF146, MNDA, MARCHF5, MYC, CAPN7, FABP4, ATP2B2, DAPK1, GOLGA8A, GPM6A, HSPA4L, CRISP3, NFE2L2, TUBA4A,
TTLL7, ARMC1, PCLAF, SELENOT, TFDP1, MARCKS, EML4, CBX6, RAD51C, SS18, STMN2, CDA, NAMPT, APOC3, VPS28, VSIG4, EEF1E1, NFATC3, NACC2, TMEM70, CCNL2, RBMS1, FDX1, SLC6A14, CCNA2,
MAP7, REEP5, IDH3A, UQCRFS1, FBN1, ARHGEF3, ATG5, HSP90AA1, AKAP17A, CTTN, MOB4, TM4SF1, AHSG, PALMD, GOT1, POLR2D, PNO1, CDR2L, B3GNT2, ECHDC1, LRRN3, BTBD3, ERBB4, CUX1, KLF6,
F2R, KMT5B, CES1, HSPA9, BICD2, DEFA4, ATP5MC3, SDHB, HBB, ENC1, CREB1, ARPC5, ORM1, SGMS1, SETD5, HPS5, RAB23, CAPRIN1, HHEX, MEIS1, BRD2, SGK1, PRNP, SERPINA7, PNMA1

Decreased expression (249):
CXCL14, JCHAIN, TCTA, PLEKHA5, CD320, QPCT, XPO7, IFI27, OLFM4, CD81, IKBKE, GAL, BMP4, GJA1, RCAN1, SPRED2, NEBL, GPC4, SEMA5A, CAPG, SPARC, PCCA, SLC5A6, SRPX, ECM1,
MLPH, AHNAK2, KCNJ2, CDH1, CRYBG1, MZB1, ISG20, CD79A, CA12, SCG5, POU2AF1, FCGBP, LRP4, CTSE, TMEM158, TUBB2B, PRUNE2, SPOCK1, NBL1, LGALS3BP, CTSK, LCK, MME, PDZK1IP1, GREM1,
HERPUD1, TMEM255A, GALNT7, ABCC4, TFF3, CRABP1, STXBP2, DEFA5, SCGB1D2, RUBCNL, ACSL5, A2M, IGFBP6, SRC, SPON2, FKBP11, ALCAM, KRT20, IPO13, PTPRE, SELENBP1, MMP7, CDH17, COL3A1, CREB3L1,
OLFML3, ZNF395, MALL, SCNN1A, TFF1, CHAC1, WDTC1, KLK3, RFTN1, FBXO11, CYP27B1, REG1A, ACP3, TYRP1, SFTPA2, KRT15, COCH, CTBP2, SRGN, TIMM17B, SCUBE2, IFI6, TNFAIP6, IFITM1, COL9A2,
DIPK1A, IFI35, GPA33, BHLHE41, APOD, LUM, NANOG, SSPN, CLCA1, KRT18, LAT2, SERPINB9, SLC26A3, GSPT2, LEFTY1, MXRA8, COPS7A, MT1X, PLA1A, WDR13, AMACR, ZBTB18, DLK1, TARP, IGLL1,
CEMIP, COL6A2, GPX1, FXYD3, KLK2, SRD5A1, MS4A1, L1TD1, C1orf54, REG1B, FSTL1, ST3GAL5, IL20RA, SERPINF1, PLAAT4, TUBB2A, SMYD3, TPST2, PSMB9, CD38, CCL5, WDR45, FNTA, AQP1, PPM1H,
NVL, KAT7, CDK19, FAR2, PTN, ACP5, GTPBP1, SPINK4, ADAMDEC1, RGS5, POSTN, PPDPF, PLGRKT, XPNPEP1, C2CD5, PARP12, SPRY4, TMPRSS2, OGFOD3, SDC1, SPARCL1, EPCAM, ORAI3, PRR5, UBE2L6,
CFB, SEMA4C, CEACAM7, CHI3L1, SLC25A11, DKK4, PDZD8, XBP1, LAMP3, CDC20, MTMR11, MXRA7, C1orf115, MBOAT2, IMPDH2, DEGS1, SLC1A1, LBH, DNAJC12, LIN28A, KRT8, RETREG1, ARHGDIB, SCGB2A2, ATP10B,
IFNGR2, HPGD, BTG2, PPP1R14D, LINC00339, ELAPOR1, GLB1L2, NOP53, AKT3, ALDH2, OAS1, KL, DEFA6, IGFBP2, SP110, CACNA2D2, LGALS9, SERPINB6, CST7, COL6A1, MUC2, KLK11, GALNT6, WASHC4, USP18,
NOX1, GUSB, PLXNC1, BMX, HERC6, REG3A, NDUFA9, REX1BD, AGR2, TTC39A, SMAGP, PACSIN2, G6PC3, ATP8A1, BCL2L14, AKR7A2, ARL2, PNMA2, PDGFRL, COPG1, DENND2B, ADGRG2, P4HA1, TNFRSF17
